CPC006 NCIH1836 6H-BRD-K86682249-10.0
Homo sapiens, Enrichr library LINCS L1000 Chem Pert

Set type: genes differentially expressed after treatment with a drug or compound
Resource: https://clue.io/

Up-regulated or higher (92):
ABHD14A, MTMR7, RAB27A, WSB2, YIPF1, INF2, KCNH6, PTK2B, NCR3, ZNF783, TBC1D1, ABR, KCND3, ANKRD12, ARF4, XK, WNT7A, TSKU, CLN3, HTR3A, NR0B2, FERMT2, CD40, MEIS3P1, FUT5,
APEH, MAP2K6, PLEC, HAVCR1, MT1G, AKAP9, CTF1, WASHC3, PCMT1, EP300, NR4A3, RB1, ENTREP3, SYNGR3, TOX4, NPR2, NR0B1, METTL4, NOC2L, CSN2, RRS1, BIRC3, ADRA1A, CASKIN2, CSN1S1,
ENSA, STAT1, TIMM8A, EPS8L2, INTS9, IL17RC, ITGA2B, FAM174B, CNPY2, APOC1, KLHL27, KHDRBS3, CEP68, GRIK1, RPAP1, MOG, RENBP, SOX11, MIA2, SHTN1, LOC100170939, CD63, NR2E3, CR2, ACO2,
CA3, IFT122, NBR1, ZNHIT2, CD81, KBTBD2, ITGA5, MAU2, MAP2K2, DTNA, ASCC3, GTF2H2B, ZNHIT6, IL21R, ATOSB, DERA, CLU

Down-regulated or lower (47):
ABHD6, ACAT1, ADCK2, ADCY2, ALDH9A1, ALDOA, AP1S1, APBB2, APOC4, ARHGAP19, ARHGAP22, ARHGAP35, ASGR2, ASH1L, ASMTL, AXIN1, BABAM2, BRCA2, CALM1, CDC23, CDC27, CLEC1B, CORO1A, CPA2, CRNN,
DENR, DMP1, DNAH17, DNAJC4, EIF4A1, GABRR2, GAPDH, GM2A, GNAT1, GRK3, HES1, HTATSF1, IKBKE, IL27RA, ITGB5, KIF5C, NALF2, PIK3C2B, PRB1, PSD4, SLC22A1, STUB1
